EEF1AKMT2
Homo sapiens, CM4AI KOLF21J CRISPRi Gene Perturbation Atlas, Harmonizome

Up-regulated genes (237):
LGALS14, CACNA1S, LRRC31, ZNF792, ACY3, ARMH2, ATP13A5, RCE1, FOSB, RBM41, KCNQ4, NCR3, KCNA7, GLT1D1, BTLA, RASGEF1C, FMO4, GSTT2, PTPRF, UNC5CL, PIK3R3, UBL3, ERAP2, SLC30A3, TDRD10,
OCM, FGF11, LY6G6D, PCARE, VN1R1, LORICRIN, KLRF2, SAPCD1, GNG13, MAG, HLA-DPA1, NCR2, GUCA1B, FBXO47, PPP3CB, BSX, GH1, PRDM13, FGR, CES3, FGF2, TMEM225B, CIMAP1B, PHACTR4, BTBD16,
CCNA1, LYPD3, LRRC41, ASB16, AKR7L, AKR7A3, UTS2R, SNURF, NLRP4, PGM5, WDPCP, CGB1, OR4D9, WFIKKN2, PLD6, MAP3K7CL, EVI2A, PEAR1, AMDHD1, EEPD1, GOLGA7B, CD19, CAPN14, CD180, TANC2,
GSTT2B, CHMP2A, HCRT, SEPTIN14, TFEC, MAGEB3, BTNL3, OTOP2, SERPINC1, GYPB, CFAP276, ITPKA, PHOX2A, CSRNP2, QNG1, PRB1, KCNK3, ZNF429, CRYBG1, BTNL8, RHEX, H2AC11, AFAP1L1, TLDC2, CSNK2A3,
GALR2, GIMAP4, NT5DC1, LECT2, SLC30A4, SMIM40, MYMK, AOC3, CYLC1, SPAAR, EFCC1, DNAJC22, GDF10, DDX49, NANOGNB, MYL4, FNDC9, SLC16A8, TNS4, CD5, IL18R1, EBF2, ADPRS, CLEC2D, ADAMTSL5,
TKTL1, GPR52, SYCP2, DQX1, ETV3L, PRR35, ANKRD63, FBXL15, IMPG1, CALHM5, RBBP8NL, HLTF, KCNJ1, MAEA, HSD17B8, VPS33B, FCER1A, PDE1B, SPATA31E1, FLRT1, CALU, SNAP29, ASTL, WDR25, SLC22A7,
LOX, AICDA, CD300LF, PAX3, CKM, ACKR2, PADI4, ATAD2B, FAM9B, ROPN1L, PDYN, GOT1, CORO6, ORM2, ANGPTL6, RHAG, AMN, LHX6, CD80, TUBGCP2, ITIH2, NHERF4, MGAT3, ACOT12, VARS2,
MT1M, OLFML1, MYPN, SPOUT1, TREML1, DPEP1, NYNRIN, SERPIND1, LRRC55, LY6S, BTBD19, PNMA5, TMEM204, CDKN2A, PAX4, BHLHE40, CD177, NTN4, CX3CR1, TMIGD2, NXN, ADRB2, HLX, KIAA2013, PCDHGB1,
WFDC10A, RNF113B, HBA2, SLC30A2, ALLC, CGB3, PRIM2, TNFSF8, NPIPB8, MMP12, LTK, SLC2A7, TBX5, MEPE, PPY, ASB12, GSTA1, PIWIL1, SLITRK6, LRRC39, SCIN, TBC1D8B, A1BG, STAM2, MAP3K19,
SPAG6, SPMIP10, GSTA2, HNF1B, AKR1B15, HK3, GRIA2, FOXS1, SH2D4B, NIPAL2, EGR2, CLDN9
